Silenced gene: BTBD7
Species: Homo sapiens
Database: CM4AI KOLF21J CRISPRi Gene Perturbation Atlas, Harmonizome

Up-regulated genes (274):
NMUR2, ITGA5, RGS20, GOLGA8R, FAM229B, FOXP3, SPTBN5, EPB41L2, NAV1, PCDHB14, CCDC87, SMIM43, SCN2B, IRF2BP1, MUC6, AWAT1, VXN, GBA1, OR2AJ1, RGR, MRM3, FGF9, WDR64, FAM180A, SIAH3,
KMO, ELOC, PADI1, GPD2, LMOD3, LOC124903317, CELA3A, MMP10, SLC26A4, ZC3H11D, DDX4, CCR6, H3C14, RD3, SLA, NLRP10, VWA7, SFR1, NFAM1, HSBP1L1, FOXR1, UPK2, ITGAM, DMRT1, RLN2,
EFCC1, SAMD11, GATA5, AP5M1, TENT5A, MCM7, CIDEA, EI24, POPDC2, PRELP, WNT11, PCDHAC2, TNFSF4, C20orf144, AMN, SLC2A4RG, LGI1, SIX3, IGFBP7, TNFRSF19, NDUFS2, NUTM2E, ZNF845, SOWAHB, ANXA13,
GABRR2, TEKT1, TNFSF15, GSN, BCL10, CD8B, MYO1E, ETNPPL, PLEK2, HTR4, SERPINB12, GBP6, IMPG2, ERVV-2, BAAT, COLEC12, PHOSPHO2-KLHL23, RPH3A, TNFSF12, DUSP9, OTUD6A, LY6G6C, IRAG2, DYTN, OR52I2,
RFPL1, VTCN1, NRG2, F2RL3, DNMBP, IDO2, NWD1, ERAS, DNAH10, TMPRSS5, OPTC, CENPC, PNOC, CD177, TEX46, NUGGC, PCP4L1, TAS1R2, OSTN, ABCA13, TXNDC12, NICN1, TMEM202, ODAM, MAGEB3,
IRAG1, PARP1, GNAT3, PRAP1, C10orf71, LAPTM4B, AVPR1A, FAM153A, UBA6, CFAP107, MMP12, DOK4, CSH2, ZKSCAN2, DNALI1, PDZD9, HKDC1, ZNF831, MSC, ECM1, CYP3A43, CHKB, ITGA8, ANKRD63, C1orf146,
GCN1, EYA4, PLET1, LMNTD1, B3GNT9, LILRB5, ACAD8, ABRA, ANKRD18B, ZNF595, STARD3, JAML, LGALS12, CCR10, TENT5D, LRRC26, AANAT, KCNJ15, TBC1D26, GBP3, TMSB10, CDK20, POLDIP2, AKAIN1, NT5DC4,
C21orf91, ACSM5, NPPC, PRG4, NR1D1, ZNF433, SNX1, ZNF287, FBXO4, TTLL10, NACA2, ADAM29, TYR, MORN5, TAS2R19, A1CF, HRH1, CDH10, HCRTR1, SMKR1, CPHXL2, H4C15, H1-6, CCDC116, PPIAL4H,
SMIM17, REN, SHC4, LIPK, GPR4, BHLHE41, IL4I1, CHAC1, SCRT2, H2AC6, ABCE1, RXFP1, TTC7A, CFI, AMY1A, APOF, C7orf57, HSPB6, IFI27, SPACA6, MAGIX, ZACN, CCL3L3, ZBTB2, CES4A,
RUNX2, ADAM7, CDX2, TOMM7, H3-3A, RSPO3, OPALIN, COL6A5, ALOX12B, CCN5, CNR2, ZMYND10, RHAG, AQP7, TRAPPC2, UBE2L5, MARCOL, SERPINB8, CBFA2T3, PRDM16, UGT2B17, CD160, SLC15A5, PGR, RTL9,
BAIAP2, KLHL6, TMPRSS7, CCDC74B, VWF, IL11RA, UBE2D2, FBXO21, PAK4, SHD, ASB12, TMEM215, CFAP299, ZNF844, IGFBP5, SCIMP, AMDHD1, BTC, SLC2A5, SACK1A, TRIM29, UGT1A8, GALNT15, METTL24
